SLC39A14
Homo sapiens, CM4AI KOLF21J CRISPRi Gene Perturbation Atlas, Harmonizome

Up-regulated genes (268):
FAM199X, ABO, C19orf73, SLC2A5, SPINK13, BCKDHA, CYP4A22, DAPL1, ERVV-1, NKAIN4, UBA7, MYOZ2, ABHD1, CLDN14, PMP2, HGD, PCDHB11, ST6GALNAC1, IMPG2, SPDYC, AOC3, INSL6, DMAP1, KLK4, MZB1,
MOCS2, SLC6A20, PDS5A, SPI1, CFAP96, CST7, TNFRSF13B, FAM221B, BATF, IRX1, SDS, SEC24C, TRAF3, CARD6, KISS1R, SRPX2, CHRNG, TMPRSS6, KCNA2, SELENOO, FAM3D, CCDC198, TCEA3, GOLGA6B, GK3,
WFDC6, SHISA8, MAMLD1, UPK1B, ADRA2B, SYTL2, KCNK3, JRK, FBXO15, SH3GL3, FAM171A1, CD86, H4C2, TM9SF1, ERAP2, SLC23A3, UPK1A, SAMD9, A3GALT2, CCNB2, TMEM187, ADH1A, GGN, RSPH4A, CYP26B1,
CPO, ZNF878, IL2RB, FIBP, NRROS, SLC46A3, TMC8, OXTR, AQP6, CYSRT1, ATOH1, MYH4, VXN, LOC124901449, BOLA2, KCNN4, CHST5, MS4A13, AGBL4, C4orf33, ADAM20, PRDM12, PTPN6, ADGRD1, SIM2,
POLDIP3, ALAS2, TNIP3, KLHL41, NWD2, ADGRF5, KLK15, STOML1, DLX3, DNAAF6, CTSF, SAMD12, RARA, LOC122526780, CRYGN, RNF227, SLC39A4, PLA2G4D, CCDC194, L3MBTL4, KITLG, KCNS1, ANKRD55, KLHL1, MS4A6E,
RNF11, DNA2, SMCO3, TAF9B, TAC4, CIMAP2, HHIPL1, HYI, KCNK5, PDF, RYR3, PDC, CELSR1, PTH1R, FST, NUP35, ARL5C, OPALIN, ASB9, LAIR1, SPTAN1, APLNR, PAGE4, LRRC43, CABP4,
C2orf80, OLAH, NCOA5, ZNF573, ALDH3A1, ATP10B, GAB2, NECAB2, IL21R, STYXL2, METTL1, SLC7A13, TMEM255A, CABP7, CFAP99, TSKS, IP6K3, CLCF1, SLC7A9, MGAT2, ESPNL, KCNK7, LRRIQ3, IZUMO1, PITX3,
SLC49A3, GBA3, GPRC5A, PCNX1, LRRC10B, TLR5, GLB1L, NYX, SOX10, MRPL4, EP400, ZC3H11C, ADGRE3, ENDOU, BAHCC1, PLET1, SMAD3, KIF17, NPIPA9, HBQ1, DBX2, NOL3, RNF34, FAM90A1, MYH15,
CRB1, CELA2A, UPK3BL2, MROH6, INCA1, CALR3, GPRC5D, PCDHGA9, TRAM1L1, ZFP92, SFXN3, TMEM31, HIF3A, FBLN5, ZCCHC18, CHRM4, SPINK14, KRT222, AUTS2, NMUR1, EXOC3L1, GDPD4, PKP1, KCNK2, OR14A16,
AQP10, FIGLA, KCNH3, INSYN1, ZNF98, UMODL1, UNC13C, EZHIP, MXRA8, RIBC1, CUL7, B4GALT6, FCN1, ZNRF3, SAMD5, MFSD1, TTBK1, ADAM8, CNR2, HSPB7, CCR3, POTEI, UQCR11, CASQ1, HIPK4,
CASQ2, DND1, ADAM7, IRGM, NACA2, PCSK5, CD68, GALNT9, CLEC4A, GLIPR1L1, PTPN7, OR2A25, CYP2F1, TBPL2, RNASE9, CARNS1, GSTM2, RHCG
